# SARS-BatSRBD_Day1_None_GSE50000

Organism: Homo sapiens
Source: Harmonizome dataset GEO Signatures of Differentially Expressed Genes for Viral Infections
Set type: virus perturbation
Association: gene-virus associations by differential expression of gene following viral infection
Measurement: gene expression by microarray

Increased expression (300):
PTPN22, GRAMD4, CHST9, OSBP2, CYFIP2, TMEM71, PTPN7, ANKRD23, SNX5, FURIN, HDAC9, PTPN18, NEIL1, CHRNA4, KLK12, LOC728637, CIMAP1C, PAX3, IL40, LRP1B, MARCHF7, THRAP3, SLC24A1, MSH2, FSHR,
PDE1C, RP2, CCDC13, ACP3, VASH2, FAM107B, SH3KBP1, TNFRSF13B, FAS, UGT2A3, IFT140, PDZD2, FCRLA, EBI3, DCX, DCLRE1C, SPATA13, PTPRC, ZNF717, PTGIR, AGAP2, RND1, ABTB2, SUSD1, DRD1,
LRP2BP, SFXN5, VWA3A, DLEC1, HCN3, KLHDC7A, DUSP2, AFTPH, RALYL, SP110, ATP5F1C, PHKA2, UVRAG, HTRA3, PREX1, TLK1, C6orf163, KHDC1L, IL5RA, IKZF3, CA12, DENND1B, ARMCX5, LRBA, IZUMO1R,
LTA, PIRT, NDUFV2, MYSM1, PAN2, DISP1, APOA4, DHRS9, MCOLN2, TUT4, CACNA1G, ATMIN, ANO1, ARID1B, CACNA1B, SDCCAG8, CCL5, GNB4, PLA2G2D, THBS2, GCNT1, TENM1, TBX10, PDCD4, POC1B,
RGS2, TPBG, WIPF1, ASB9, CAMK1D, WDFY4, SPMIP2, TSHZ1, SREK1, HBP1, NUDT7, C5orf52, PLCG1, GSDMA, BRS3, MSH3, PRUNE2, RNASE9, AKAP13, ZFYVE28, NEK7, CYTIP, NR1D1, GALNTL6, SAMD3,
TAFA2, CALML5, ANKRA2, DAB2IP, CER1, OSGEPL1, RAB3GAP1, SERPINA6, NSUN3, PLPP4, PDPR, RAB37, CFAP107, RUNX3, FAM117B, GOSR1, TSHR, GALNT14, KERA, CYP7A1, PPFIBP1, RERE, CYLD, MEF2C, UBQLN3,
DCAF5, TBCEL, LY86, CCDC15, IL9R, FMN1, ZZEF1, FNBP1, ORAI2, TRIM66, PPARGC1B, ZFHX2, MIA2, ERC1, LPIN1, TTPAL, NSA2, PAX1, RUFY1, BCAP31, KCNAB1, NFATC3, MAT2B, TP63, TMCO2,
XPA, MLLT6, OR8H2, MAN1A1, PDLIM4, ZYG11A, LRRD1, FBN2, WDR17, TSHZ2, MBTPS1, ATP5MF, ITGA4, ODAM, WDR45, KRT222, POU2F1, BIN1, RIN2, GPR17, OR52D1, PXDN, CHIC2, SERPINB8, JSRP1,
HABP2, TKTL2, CDON, ZIC1, RBM26, NKD2, IL25, DLGAP1, TENT5B, LAPTM5, CEACAM19, TEX12, PLAAT3, TMEM177, ECHDC3, C16orf86, EVI2B, TESPA1, HNRNPK, EMX2, SP8, DHX40, WIPF2, LAMP2, RORB,
APOC4, MYH14, CYP19A1, CENPO, F2RL2, C16orf90, GIMAP7, GRAMD1B, PKIB, DCN, OPRD1, SLC38A1, GLDN, GJA8, KRT35, BANK1, HTR1B, CD99L2, ARPP21, ABCA7, MYO3A, PSD4, SLC9A7, RFX6, MYO5A,
PAN3, VLDLR, PCDHB2, TBATA, GALNT2, ZNF839, EDARADD, TGIF2LX, CCDC169, NCKAP1L, KANSL1, IL17RA, SERINC5, TDRD9, SLC26A8, PYGL, PMFBP1, ARHGAP15, OR8A1, ZFYVE26, C6orf47, SLC36A4, SNAPC3, OR52E2, LRRFIP1,
MPG, BAZ2B, TGFBR2, PARP8, IGFBP5, PPP1R1A, ATP6V0A1, TBX15, FLACC1, TOMM22, ZNF608, RALGPS2, TRIM42, TMEM203, NEURL3, HELB, IL23R, ACSBG2, CALHM6, CES3, FRAT1, COL5A3, FMR1, ADAMTS6, TEX46

Decreased expression (300):
LSM6 HARS1 RAB18 RPTOR SLC25A25 VRK1 POFUT2 FZD5 FZD8 AGGF1 SLC71A1 SPAG4 NICN1 MRPL28 PHC1 USP49 PDXDC1 FLNB AP1S1 BBS7 OR9G4 GRID2IP PLK4 NUDT5 MRPL38
SEC63 TSC22D2 CHGB SPSB3 UBE2V2 MOAP1 ATF1 CDK7 RGS9BP OR4K2 SLC7A6OS PPP2R1A MTMR9 PCTP GEMIN5 KLHL21 DUSP19 SMARCA1 SLC11A2 SAP18 HACD1 PICK1 PGPEP1 C7orf25 INO80C
RNF121 TRMT10C AGPAT5 SNRPD3 CCDC43 CCT6B CLCA4 USH2A CKAP2L MACO1 MUSK OR56B1 VBP1 DPYS E2F3 KAT8 C8orf58 ARL5B CALB1 CDX4 CTBP2 UFC1 CCDC124 LHX3 UBE2N
SNX27 INTS10 UTP20 LHX9 RPA2 JAKMIP2 MRPS25 RNGTT ERICH6B PGP HRH4 MTREX SLC35B2 FZR1 CSTF2 PRSS56 PRSS42P FPGT CLDN12 INTS2 HERPUD2 LRP12 CDC7 ZFP42 SUCLA2
ZNF142 TAF7L RAD17 NR2C1 SPIN4 LRRC52 RIPK1 STT3A AARS1 MITD1 ELAVL3 NUP205 AMZ2 CEACAM18 UTP23 TRPC7 ASB1 SLC37A3 MBNL3 CCDC157 SRFBP1 COPS7A RABIF UBE2G2 NRAS
PPIG SERTM1 BANF1 MFSD2B GET4 DZIP1L ZBTB1 ATG4B TXNL4A XK ARMC2 NHLH2 UBQLN4 KBTBD2 AGBL1 DGKB SCPEP1 PHETA2 HIRA CMTM4 VMP1 GPS1 RAB40C EIF4E2 OR1B1
ABHD13 GNAT2 HLX HSD17B1 RANGAP1 ARK2N EOGT RHAG ERCC5 TAF11 RO60 KRTAP1-3 TAF5 SPTLC2 SRR PLB1 SIRT6 PELI2 ATAD2 CCNE2 RAB9B ZNF629 POLH KLHL13 TMEM201
KRT28 STX2 MMGT1 BORA ZMAT3 GJD4 UBE2S LZTR1 MDM2 TP53RK JMJD4 HUWE1 C5orf63 LRRC3 APOO ITGB3BP CAMK2N2 MINDY4 NKX2-8 PAQR4 ATAD5 RHOBTB3 CENPT NPC1 SPATS1
TUSC2 ETF1 TUFM DNAJB14 MRPS7 CDH18 STRAP TMED3 CEP57L1 IGFBPL1 HTR1A AK5 ELF2 STAG3 HMGXB4 PCDHGA7 TTI1 NMU E2F5 KIAA0825 CRPPA YKT6 LRRC40 ZBTB46 MAPK14
KLK7 STRN ZFP82 CCP110 NENF ORMDL2 SEMA3E TCTN3 EFNA2 APOA1 KLHDC10 NUDT16L1 ABHD10 WDR18 MRPL40 POGLUT2 SUMO1 POLR2L FBXL15 CALB2 ARHGAP28 PDXK METAP1 KLHDC2 EIF1AD
OMA1 NAA30 POMT2 UBQLNL TMEM41A ILF2 POLQ TOMM20 RAD51C RPL17 CLDND1 RNASEH1 JOSD2 HOXA9 MTF1 ALG11 CNTNAP4 SKIDA1 EZH2 FNTB SELENOV FHIP1B YRDC CCDC127 THAP7
SHBG LENG1 GCKR SLC26A7 CCDC93 ZNF354A AHI1 TMEM106C TRIM62 TRIM25 ADAM12 PLK3 AKAP1 SIM1 PRRG2 BRIX1 GID4 ACRV1 APOH RANBP3L SHB TUB KPNA2 ABLIM3 CSRNP2

Study: GSE50000
Link: http://www.ncbi.nlm.nih.gov/geo/query/acc.cgi?acc=GSE50000
